Vemurafenib_HepG2/C3A
Homo sapiens, Harmonizome dataset Tahoe Therapeutics Tahoe 100M Perturbation Atlas

Vemurafenib perturbation in HepG2/C3A cell line (Tahoe Therapeutics)

Set type: drug perturbation
Association: gene-drug perturbation associations by differential expression of gene following drug perturbation
Measurement: gene expression by RNA-seq

Increased expression (100):
HIVEP2, PDLIM5, SVIL, SERPINA1, INTS6, SAMD4A, ROBO1, CRIM1, ABTB2, APOB, DTNA, GLS2, ARIH1, GBE1, GMDS, MBNL2, LCOR, EEF2, NFAT5, MKLN1, EEF1A1, CLIC4, TLE4, FAM107B, DCBLD2,
ATXN1, FERMT2, IGFBP1, HSP90AA1, QKI, ADARB1, EPS8, ITGA2, MYO1E, PTP4A1, ATF7IP2, AHR, PHLDA1, IGF2BP2, MBNL1, FAT1, NEDD4L, SORBS1, SERTAD2, SOD2, USP47, JAG1, AGAP1, SIK3, ERN1,
HSPH1, KIF21A, MYO1B, PEAK1, PSME4, RPL3, ARL5B, ACSL5, ENPP1, FHIP1A, CRY1, EXT1, CTNNAL1, TNFAIP3, VEGFA, CCL20, SLC7A11, OSBPL8, TOP1, MCU, SLC41A2, TNFRSF21, EPB41L2, DDIT4, LRRTM4,
CAMTA1, ADAM9, LIMS1, BIRC3, KYNU, EXOC6B, RABGAP1L, NRIP1, PICALM, SDC4, UBR4, CAPRIN2, MAP4K3, SLC12A2, JAK1, BNIP3L, USP53, SPTAN1, LMO7, MACF1, ZNF292, SLC4A7, NCKAP1, SEPTIN9, DNAJB1

Decreased expression (100):
SERPINE1 AKAP12 TPT1 ENO1 ZMYND8 APOA2 CP GPC3 HSP90B1 ACSL4 PTTG1IP EHBP1 RPLP1 VPS54 SCD MT2A MAML2 TM4SF1 GAPDH MARCKS GPC6 STAT1 ERRFI1 TMSB10 RPL35A
GNAS RPL34 EML4 RPS24 NPAS2 TPM4 ATP1B1 RPS6 RRBP1 RPL37A FRMD5 FTL FERMT1 RNASET2 ZBTB20 SLC7A2 RPLP0 PLIN2 PRAG1 IGF2 PEG3 OSMR GDF15 PDGFB HSPA5
IER3 LOC112694756 RPS19 RPS21 GCC2 APOE TFPI AMBP PERP ELL2 MALT1 DOCK4 IFITM1 TMEM123 ARPC2 ATP10A RPS27A NPR2 KDM3A RNF213 RPL31 ROCK2 RPL11 SERPINA3 SOX5
EIF3A CAMK2N1 UBE2D2 SORL1 B2M RPS29 SLC38A2 SOX4 RPL37 TRIM26 NKD1 ZFHX3 GPAM RERE PTPRF RPL38 RPS8 MX2 MSI2 ARHGAP5 EIF2AK2 ITPR2 AHSG RPLP2 ETFB
